Raltitrexed_A-172
Homo sapiens, Harmonizome dataset Tahoe Therapeutics Tahoe 100M Perturbation Atlas

Raltitrexed perturbation in A-172 cell line (Tahoe Therapeutics)

Set type: drug perturbation
Association: gene-drug perturbation associations by differential expression of gene following drug perturbation
Measurement: gene expression by RNA-seq

Increased expression (100):
PODXL TRIO SERPINE1 KCNMA1 FLNB ABCA1 NAV2 MYH9 SEPTIN9 GBE1 NDRG1 TPM3 HSP90B1 ITGA5 DLG1 P4HB ZMIZ1 BHLHE40 RUNX1 LOXL2 SHB SRRM2 ETS1 SH3BP5 HSP90AB1
HIVEP2 SQSTM1 IGFN1 ITGA3 SLC39A11 TNFRSF10B RPS6KA2 ELL2 FLNA CDH13 ACTG1 RHOBTB3 PRKAG2 PGK1 MDM2 RND3 FSTL1 ADM PLOD2 ZNF292 BACE2 OGA PLEC CD109 FAM107B
NCOR2 ARHGEF10 HNRNPA2B1 DIP2C PDXK KLF7 CENPF HLA-B PFKP MSN RTN4 GPRC5A DDIT4 YWHAG TRAM2 HSPA8 PTPN14 NFE2L1 ARFGEF3 MPRIP JUN HSPA9 SUPT6H LOC112694756 RNMT
HDAC9 SLC6A6 SIPA1L3 AHNAK2 EIF1 SPTBN1 APP MIMS1 GARS1 ZEB1 PTK2 PRELID2 HELZ EIF4H ANO6 BNIP3L DCLK2 DYNC1H1 PFKFB3 ANKRD11 CACNA2D3 RAB11FIP3 MTCL1 PPP1R15A AKAP12

Decreased expression (100):
VIM IGFBP3 TMSB10 LOX DCBLD2 S100A10 FN1 COL8A1 SPARC SAMD9 IFIT3 ADAMTS6 TFPI ZFP36L1 FBN1 MYADM COL5A2 KCNQ5 HSPA5 ZBTB20 GLIS3 MARCKS PRSS23 S100A6 SP100
RASAL2 VCL LMNA POTEF SEMA5A ABI3BP IFITM1 CYTH3 FNDC3A ZC3HAV1 S100A11 IFI6 KIFAP3 SUCNR1 COL1A2 S100A4 RSAD2 SORBS2 WWTR1 FRMD5 SCD SLC38A2 MT2A RABGEF1 RPS6KC1
HERC4 DIRAS3 FRMD4A LRRC17 GNAS IL7R EHBP1 DHRSX IFIT2 TAX1BP1 DKK1 HSPB1 ARID4B SH3KBP1 EIF2AK2 B2M DKK3 CCND1 NEK7 CALM1 SLCO1B3-SLCO1B7 VEGFC JAZF1 NRP1 MAP4K4
RC3H2 CCSER2 CPLANE1 GNB1 SH3RF1 TUBB4B SOD2 MAP4 PHLDA1 IFI16 PRRX1 EXT1 CEP350 TPST1 KATNBL1 PCNX4 IPO9 NT5C2 ISG15 ANKUB1 AUTS2 FBXO11 ARHGAP5 STXBP5 RIGI
